Organism: Homo sapiens
Source: Harmonizome dataset Carcinogenome Chemical Perturbation Carcinogenicity Signatures
Set type: small molecule perturbation
Association: gene-small molecule perturbation associations by differential expression of gene following small molecule perturbation
Measurement: gene expression by L1000 assay

Increased expression (38):
HERC6, P4HTM, CHMP6, INPP4B, LCN2, TAC4, NUDT9, PHKA1, HOXA10, PRKCH, LPAR2, IFIT1, IFI6, CASP2, OAS2, ADH5, IFI44L, ISG15, MX1, NMU, PARP12, RSAD2, RPL39L, CCNF, HDGFL3,
IFI35, DDX60, MLLT11, IFIT3, BACE2, RIGI, ADRB2, CLPX, E2F2, IFI27, DCUN1D4, PLA2G12A, HERC5

Decreased expression (20):
CNDP2, IARS2, HERPUD1, SLC7A5, VDAC1, OXA1L, ASAH1, MRPS2, RPS4Y1, ST6GALNAC2, TRIB3, MAPK13, HSD17B11, SSBP2, GET1, ADI1, TARBP1, YME1L1, KHDC4, CIAPIN1

Gene set: CRCGN012_HEPG2_24H:I17
sodium 4-((e)-{5-methoxy-4-[(e)-(4-methoxyphenyl)diazenyl]-2-methylphenyl}diazenyl)benzenesulfonate 1.27 um perturbation at 24 h in HEPG2 (Carcinogenome)
